FOXP3 ACTIVATION HUMAN GSE41087 CREEDSID GENE 1055 DOWN
Homo sapiens, ChEA3 benchmark signatures

Content: genes that go down after a single transcription factor is knocked out, knocked down or overexpressed (GEO study)

Genes (344):
ABCB1 ABCD3 ADGRG1 AFAP1L2 AGAP12P AGAP4 AGAP5 AGAP6 AGAP7P AGAP9 AGK AIM2 AKAP5 ANKRD36BP1 ANLN APOD ARL13B ARL3 ASPM ATAD5 ATP10D ATP13A3 ATP9A ATPSCKMT AURKA
B3GNT5 BAG2 BATF BBS10 BCL2L11 BLM BMS1P1 BRCA1 BRIP1 BUB1 BUB1B CASP8AP2 CAVIN3 CCL1 CCL3 CCL3L3 CCL4 CCL4L1 CCL4L2 CCNB1 CCNB2 CCNF CCR1 CCR2 CD200
CD200R1 CD244 CD38 CD86 CDC14B CDC23 CDC25A CDC45 CDCA7L CDK2 CENPI CENPW CFI CHN1 CISH CLSPN CMSS1 CORO1C CRLF2 CRTAM CSF1 CSF2 CTLA4 CTNNAL1 CXCL10
CXCL13 CXCR6 CYBRD1 CYSLTR1 DAPK1 DCAF12 DDIAS DDIT4L DGKI DHCR24 DIAPH3 DLEU2 DMC1 DNA2 DSCC1 DST DTHD1 DUSP6 EBI3 EDARADD EED EGR1 EGR2 EGR3 ELAPOR1
ELOVL4 ENPP1 ENPP3 EOMES ESCO2 F2R FABP5P3 FAM3C FANCB FANCD2 FANCI FANCL FANCM FASLG FASTKD1 FAXC FBXO30 FEN1 FER FIGNL1 FILIP1L FMNL2 FOCAD FUT8 FZD3
FZD6 GALM GBP2 GBP3 GEMIN6 GIMAP4 GIMAP5 GIMAP7 GIMAP8 GINS1 GINS2 GINS4 GLDC GNAQ GNG8 GNLY GOLPH3L GPD2 GPR18 GPR52 GZMB GZMK H1-1 H2AC4 H2BC14
H2BC3 H3C2 H3C6 H4C13 H4C2 H4C3 H4C4 HAS2 HELLS HIBCH HMMR HOMER2 HOXB2 HPSE HRH2 HSPA2 HSPH1 IDH1 IFNG IGF2R IL10 IL13 IL21 IL22 IL26
IL3 IL3RA IL4 IL5 IMPDH2 INTS2 IRF4 ITGA2 ITGAX JCHAIN KIF15 KIF18A KIFBP KLRG1 KNSTRN KNTC1 LARP4 LBH LCMT2 LGMN LIMA1 LINC01106 LRIF1 LYST MAF
MAMLD1 MAT2A MCM10 MCM2 MCM5 MCM8 MCOLN2 MELK MFAP1 MICAL2 MINPP1 MIR155HG MIR21 MMS22L MOSPD2 MRTO4 MSH2 MYB MYC MYOF NAB2 NAPEPLD NARS2 NCOA3 NDC1
NEMP1 NEMP2 NKG7 NLRP2 NOP14 NOP16 NT5DC3 NUP107 NUP160 NUP35 OIP5 OSM P2RY14 P4HA2 PAX8-AS1 PCLAF PHKA1 PHLDA1 PIK3C2A PIP5K1B PLA2G4A PLK1 PLS3 PMCH POLE2
POLQ POP1 PPARG PPP1R10 PRDM1 PROS1 PTGFRN PTGIR PTGIS PTPN13 PTPN3 PUS7 RAB23 RAD54B RASA1 RBM47 REP15 RFC4 RFC5 RMI1 RNF145 RNU1-28P RNU1-3 RPE RUMY1
RUMY4 RYR2 SDC4 SEMA4A SEMA7A SERAC1 SERPINB9 SFXN2 SGO2 SGPP2 SHC4 SKP2 SLA SLC16A13 SLC27A2 SLC39A14 SLC43A3 SLC7A8 SLFN11 SNORA62 SNORD44 SNORD74 SNORD75 SNORD78 SORD
SPAG5 SPDL1 STAMBPL1 SUV39H2 SYCP2 TAF1A TBXAS1 TCF4 TCN1 TFRC THADA TIAM1 TICRR TIMELESS TIMM8A TLL1 TMEM97 TMOD1 TMPRSS3 TMTC1 TNFRSF4 TNFRSF9 TNIP3 TOP2A TPST2
TRGC2 TRIM69 TRMT5 TTLL4 TUBD1 UBASH3B UBE2T VCL VDR WDHD1 XCL1 XRCC2 ZBED2 ZDHHC13 ZNF175 ZNF558 ZNF594 ZNF749 ZWINT
